# CPC005 VCAP 24H-megestrol acetate-10.0

Organism: Homo sapiens
Source: Enrichr library LINCS L1000 Chem Pert
Set type: genes differentially expressed after treatment with a drug or compound
Resource: https://clue.io/

Up-regulated or higher (24):
- ADO (2-aminoethanethiol dioxygenase)
- APBB2 (amyloid beta precursor protein binding family B member 2)
- APOB (apolipoprotein B)
- APOE (apolipoprotein E)
- ARID5B (AT-rich interaction domain 5B)
- ASMT (acetylserotonin O-methyltransferase)
- ATN1 (atrophin 1)
- BAIAP2 (BAR/IMD domain containing adaptor protein 2)
- C5 (complement C5)
- C6orf47 (chromosome 6 open reading frame 47)
- CCDC144A (coiled-coil domain containing 144A)
- CGGBP1 (CGG triplet repeat binding protein 1)
- CTDSP2 (CTD small phosphatase 2)
- DBP (D-box binding PAR bZIP transcription factor)
- FLNA (filamin A)
- GNG5 (G protein subunit gamma 5)
- GYPA (glycophorin A (MNS blood group))
- IVNS1ABP (influenza virus NS1A binding protein)
- LOC100499177
- PIGB (phosphatidylinositol glycan anchor biosynthesis class B)
- PKP3 (plakophilin 3)
- PLS1 (plastin 1)
- TLX2 (T cell leukemia homeobox 2)
- ZNF451 (zinc finger protein 451)

Down-regulated or lower (22):
SPTAN1, YRDC, STAT5B, CCNC, ZNF862, DDX17, NPAS2, TADA3, COA1, BOP1, ACO2, LAX1, ADRB2, B4GALT7, BCKDHB, MYL9, ALDH18A1, PHC1, PSME2, NOX1, ERBIN, OXCT1
